# sodium phenylbutyrate-411

Organism: Homo sapiens
Source: Enrichr library Old CMAP
Set type: genes differentially expressed after treatment with a drug or compound
Resource: http://www.broadinstitute.org/cmap/

Up-regulated or higher (100):
AAMDC, ACAP1, AHR, ATG13, BAIAP2, BATF, BCAT1, BIK, BST2, CAMLG, CCNG2, CD1A, CD59, CDK5, CDS2, CHD9, CLCN3, CMC4, CRABP2, CRAT, CRK, DCUN1D4, DGKG, DHX8, DNMT3B,
DOCK10, DUS2, EFNB3, EIF2AK3, ENG, ENTREP3, FYN, GBA1LP, GIT2, GM2A, GNB5, GRIK5, GRIP2, GTF3C1, IGFBP7, ING4, ITSN1, JOSD1, JUP, KIF1B, KLC2, KRCC1, LGALS8, LLGL1, LMAN2L,
LOC100287008, LOC100287927, MAP2K5, MARCKS, MPPE1, MT1E, MVK, NIPAL3, NRGN, OR10J1, PAN2, PBXIP1, PDE4B, PDLIM5, PDSS2, PHF21A, PIP4K2C, PLD3, PPIL2, PRKCA, PRPF18, RAB3A, RASSF7, RIPOR1, RNF144A,
SDHAF1, SFXN3, SHFL, SLC19A1, SLC25A17, SLC2A3, SLC4A2, SLC7A8, SMAGP, SMCO4, SNTB2, SPDEF, SPINT1, TCF4, TES, TGM2, TMEM106C, TMEM63A, TREX1, VRK3, ZEB1, ZNF142, ZNF580, ZNF609, ZNF821

Down-regulated or lower (100):
ACVR2A, AGMAT, ANAPC10, ARMC6, ATP8B2, ATXN8OS, BCL7B, BRME1, C12orf43, CD3D, CD5, CD79A, CFAP70, CHRNA9, CHRNB2, CISH, CLDN15, CLEC1A, CLEC1B, CNNM1, COLEC10, CRMP1, CYP2B7P, DECR2, DFFB,
DOC2A, DYRK3, ECE2, EDAR, EMP2, ENOX1, EPB41L5, FGFBP1, GABPA, GALR3, GDPD3, GNG4, GPR21, GRIA4, GRWD1, HINFP, IGKV1D-13, IHH, INHA, ITGA8, KHDRBS2, KIR2DL5A, KRI1, KRT85, LENEP,
LIAS, LOC100294102, LRRK1, MAB21L4, MED31, MICALL2, MILR1, MMP8, MON1B, MRTO4, MTHFS, MXRA5, MYC, MYL1, NIP7, NOL6, NOSIP, OPRK1, P2RY2, PADI1, PES1, POLR3F, PSG11, PTPRT, RAMP3,
RASL12, RBP1, RRP9, SCN10A, SH2D4A, SRRD, SYNPO, TBXT, TET3, TEX2, TMEM242, TMEM8B, TOLLIP, TP53I3, TPM3, TRAPPC12, TRAPPC14, TSC22D4, TTR, VEZT, VWF, ZBTB22, ZNF280A, ZNF408, ZPBP
